Gene set: CRCGN009_HEPG2_24H:F15
Species: Homo sapiens
Database: Harmonizome dataset Carcinogenome Chemical Perturbation Carcinogenicity Signatures
Description: tolazamide 10.0 um perturbation at 24 h in HEPG2 (Carcinogenome)
Set type: small molecule perturbation
Association: gene-small molecule perturbation associations by differential expression of gene following small molecule perturbation
Measurement: gene expression by L1000 assay

Increased expression (42):
UBQLN2, CIAO3, CCNF, P4HTM, BTK, SMARCD2, ADRB2, IL1B, MAMLD1, LSR, IKZF1, STIMATE, HERC6, ABHD6, EPN2, CXCL2, ETS1, MEST, NFKBIE, PRR15L, TRIM13, MAP7, POLE2, JADE2, TRIM21,
MCTP2, GADD45A, TLR2, PPBP, FPGT, TAF5, APOC3, BCL11A, NR2C2, IFIT5, XAF1, DMAP1, ARHGEF9, TFEC, CTSL, ATP11B, CDK14

Decreased expression (40):
PCNA, ADI1, ATP6V1D, PKIG, YTHDF1, VAT1, DSG2, ST6GALNAC2, PEG10, LDHD, SLC25A13, CCNB1, IARS2, CHMP4B, FAIM, CSK, YME1L1, GNAS, FBXL12, VDAC1, APIP, BDH1, SQSTM1, EIF5, CHEK1,
CLTB, EGF, RAI14, PPP1R15A, PDHX, EXD2, PTPN13, MATCAP2, EIF2B2, ZW10, LGMN, EDEM1, WASHC4, MSANTD3-TMEFF1, MED4
